Organism: Homo sapiens
Source: KEA3, L1000FWD kinase drug targets library
Content: genes that change under drugs that target the kinase (L1000)

Genes (427):
IGFBP1, BMP2, LLGL2, IRF1, TCN1, CXCL1, CYB5A, SEMA3C, SYNGR2, TNFRSF10B, HOOK2, SOD2, BAZ2A, PROM1, SELE, CXCL11, MREG, SDC4, ITGA6, IFNAR2, LAMB3, DKK1, HSPA2, GATA3, LEPR,
IGFBP6, ATP1A2, TES, DRAM1, ERI2, DKK3, IER3, DUS4L, IDO1, GCH1, LRIG1, LIMCH1, RABAC1, HMOX1, CDH17, ARL6IP5, CLU, DNAJB2, CYP3A5, TNC, HES1, TPD52L1, CCL5, SRPX, IFIH1,
TFAP2C, PCDH9, MT1X, RELB, CHAC1, LEFTY1, CD58, IL32, NBN, CXCL10, EBI3, MME, MAMLD1, TLE5, SYBU, CD82, IFI44L, EMP3, EHD1, MYO5C, RFX5, BTG3, LMO3, MS4A6A, VCAM1,
TMEM131L, KMO, INHBB, NEFL, TAP1, CXCL3, TBX3, HLA-C, RNASET2, HLA-G, RNASE1, IL1R1, EIF5A, APLP2, COL3A1, ROBO1, CCDC86, IL1RN, ASS1, FGF9, NFKB2, FLNC, ADM, PRKCA, SDC1,
CYP4B1, RGS16, G3BP2, CRYAB, PDGFRA, PLEK, GATAD1, PLAAT3, TRAF1, DESI2, PLEKHF2, SERPINA5, REG1A, CD9, TNIP1, RAB13, RIT1, ALDH3A1, SRSF3, TLR2, PTN, BIRC3, ZBTB35, JMJD6, RPS4Y1,
ORM1, CD47, NUPR1, NRP1, PTGER4, TMEM176B, DST, TMF1, TAGLN2, MMP3, TYMP, SYNM, FHL2, TICAM1, CHGB, TSC22D1, SCGB1A1, SLC38A1, MAN1C1, AOX1, SERPINF1, SUB1, IRS1, KIF20A, GOLGA8A,
SERPINA1, CHI3L1, TFEC, HLA-F, CXCL12, VTCN1, UGT2B28, IKBKE, NECTIN2, MARCKS, MMP1, KRT1, HMMR, PNRC1, ACTG2, PLXNB2, RNH1, MET, LAMP3, TNFRSF9, NEBL, CFLAR, FOS, GSTA4, RAP2C,
NRCAM, CSF1, BIRC2, DSE, FOSL1, ARF4, ORC5, PTGS2, KDM5D, SCUBE2, PDGFC, TOX3, ID1, TUBGCP3, EGFL6, MT1F, RHOBTB3, MID1, ZCCHC24, ASRGL1, JUN, ALDH1A3, TUSC3, CAP2, RAB9A,
CX3CR1, PRKACB, CCND1, CXCL6, CYP4F3, LAMB1, SFTPD, SAT1, ADAMDEC1, DHRS9, SH3BGRL, RAB14, TNFAIP2, CXCL13, CFD, TFF1, PELI1, TMEM47, MPDZ, SLAMF8, FABP1, OLFM1, SORBS1, SFTPB, HSPH1,
S100P, ITGAV, PLD3, TNFSF4, TUBA4A, HEPH, CCL4, ZC3H12A, GPRC5A, PLK1, UGCG, CPM, IFNGR1, HSPD1, STC1, CSRP1, PDGFD, PLA2G2A, DEFA6, GUCY1B1, CAPN3, RGS2, PECAM1, CD24, SIGIRR,
LPIN2, BAMBI, AGR2, SPIB, HS3ST1, CD83, BHLHE40, OLFML3, MTSS1, SFTPA2, RAPGEF5, HOXB6, COL14A1, CXCL8, SLC11A2, TNFAIP8, CCDC28B, REL, DDX3Y, CAST, TECR, DLD, AHNAK2, MLPH, NIBAN1,
SCARB2, CD59, IL1A, IFNGR2, MAP3K8, RUNX1T1, DSG1, CA2, STC2, SLC7A1, CDKN1A, CD14, DUSP3, TRIL, NFKB1, CHMP4A, HSPA6, CX3CL1, STAT6, MMP9, HMGCS1, SLC39A8, TNFSF10, PSTPIP2, CXCL9,
CAV1, FLG, CTSS, COL10A1, NKX2-1, REG3A, UBE2E1, CXCL2, OLFM4, RRM1, ICAM1, ABHD6, VAV3, DNAJB1, THAP11, NINJ1, CTSE, TCTA, PHYH, CXCL5, CHST15, LACTB2, PUS7, DEFA5, GPX4,
CLIC4, PNMA2, BCL3, FAS, HSPB8, TNF, TJP2, JCHAIN, OPTN, CAMK2N1, TGFBR3, BCL2A1, ARPP19, TAPBP, TBC1D9, DAPK1, GSDME, PAM, DCN, NEDD4L, PCCA, EFEMP1, SPON1, TNFAIP6, SETBP1,
TGFBR2, MATN2, HOXB7, CCRL2, NCK1, LTA4H, NFKBIA, KRT20, CFB, VCAN, CCL20, NFKBIE, H3-3B, CCL2, LSM5, IGL, TBC1D31, BGN, IQGAP1, GBP1, CXCL14, MAP1B, BAG3, FN1, MOB1A,
PRKCD, HLA-B, KRT15, MCTP1, CRIP1, KLHL24, DEPTOR, LTB, MAF, TFAP2A, KLF5, TACSTD2, XAF1, EPHB2, SLC2A6, FCGBP, GPER1, CD40, CD48, SDC2, KRAS, ADH1B, IL27RA, AMOTL2, EFS,
LGALS4, CAPG, XIST, ABCC4, LITAF, CSF2RB, RNF19B, FXYD6, PLA2G7, DNAJB4, TSC22D3, SOCS1, SMTN, B4GALT5, GULP1, NEB, DACH1, TIPARP, ILK, NFASC, PLAU, DDIT3, RRP12, NCF2, TNFAIP3,
CLIC2, RFTN1

Set: CDK2.CHEK1.GSK3B.KDR.PDK1.PDPK1 CPC006 HCC515 6H:BRD-K47983010-001-02-1:10
